Organism: Homo sapiens
Source: Harmonizome dataset LINCS L1000 CMAP Signatures of Differentially Expressed Genes for Small Molecules
Set type: small molecule perturbation
Association: gene-small molecule associations by differential expression of gene following small molecule perturbation
Measurement: gene expression by L1000 assay

Increased expression (31):
- 1060P11.3
- ACSL1 (acyl-CoA synthetase long chain family member 1)
- ACSM3 (acyl-CoA synthetase medium chain family member 3)
- ADIPOQ (adiponectin, C1Q and collagen domain containing)
- AKR1C1 (aldo-keto reductase family 1 member C1)
- ANXA4 (annexin A4)
- ATP1B1 (ATPase Na+/K+ transporting subunit beta 1)
- ATP6V1A (ATPase H+ transporting V1 subunit A)
- ATP8A1 (ATPase phospholipid transporting 8A1)
- AUTS2 (activator of transcription and developmental regulator AUTS2)
- CD24 (CD24 molecule)
- DNAJB2 (DnaJ heat shock protein family (Hsp40) member B2)
- DNAJB6 (DnaJ heat shock protein family (Hsp40) member B6)
- FLNB (filamin B)
- GDF15 (growth differentiation factor 15)
- GSN (gelsolin)
- GSTP1 (glutathione S-transferase pi 1)
- HBE1 (hemoglobin subunit epsilon 1)
- HOOK2 (hook microtubule tethering protein 2)
- HOXC10 (homeobox C10)
- KANK1 (KN motif and ankyrin repeat domains 1)
- KRT16 (keratin 16)
- KRT17 (keratin 17)
- KRT18 (keratin 18)
- NUPR1 (nuclear protein 1, transcriptional regulator)
- PPL (periplakin)
- RAB38 (RAB38, member RAS oncogene family)
- RBP4 (retinol binding protein 4)
- SERPINE2 (serpin family E member 2)
- SOX9 (SRY-box transcription factor 9)
- VDAC1 (voltage dependent anion channel 1)

Decreased expression (40):
FOLR1 VCAN PPP3CA MT1X PIK3R1 AGTR1 CP MT1E AREG MT2A SPON2 RND3 RRM2 STK10 SPRED2 CCN2 COL6A2 IFIT2 DCN MT1H MT1HL1 SPINK1 HSPA6 FBXL12 PPIF
MT1F CCNE2 CRELD2 MT1M CCNB1 PUF60 IFI27 ISG15 IFI44 PTGER4 FCGBP PPIC MT1G SGCE EBP

Gene set: BRD-K02113016_olaparib_A375_24_h_0.04_um
